Organism: Homo sapiens
Source: Enrichr library LINCS L1000 Chem Pert
Set type: genes differentially expressed after treatment with a drug or compound
Resource: https://clue.io/

Up-regulated or higher (121):
AMDHD2, ATF3, ATF7IP, ATP2B1, ATP8B4, BRD2, BRD4, BTG2, CCL5, CCN1, CCN3, CDKN1A, CDKN1C, CDKN2AIP, CENPU, CGRRF1, CHIC2, CHN2, CLK4, CNOT4, COCH, CPVL, CREB1, CRY1, CXCL14,
CYP1A1, DACH1, DCN, DDIT3, DHRS2, DIABLO, DLK1, DNAJB2, DUSP5, DUSP8, EGR1, EGR2, EGR3, EREG, EZH2, F13A1, FEM1C, FOLR1, FOSB, FOSL1, FOSL2, FOXO3, FOXO4, GADD45A, GATA2,
GEM, H1-2, HSPBAP1, ICAM1, IGF2BP2, ING3, IRS2, JUND, KDM5B, KDM6B, KHDC4, KLF4, KLF6, MAF, MAFF, MCL1, MED13L, MIR22HG, NEAT1, NEMP1, NEU1, NFKB2, NFKBIB, NR4A1, NR4A3,
NRIP1, NUSAP1, OLFML2A, PAN2, PARP2, PEG3, PER1, PPM1D, PPP1R15A, PPP2R3C, PTBP2, RAD23B, RBKS, RELB, REV3L, RFC2, RIOK3, RPS6KA5, RSRC2, RYR1, SELENOP, SERPINB2, SIK3, SLC16A6, SNAPC1,
SNHG32, STAR, TBX3, TCEAL9, TFAP2B, TIPARP, TJP2, TKTL1, TSC22D2, TUBB2A, TUFT1, TWIST1, TXNIP, UBAP2, VCPKMT, WEE1, YTHDC1, ZNF274, ZNF292, ZNF432, ZNF451

Down-regulated or lower (92):
- CTSZ (cathepsin Z)
- PCYOX1 (prenylcysteine oxidase 1)
- LCN2 (lipocalin 2)
- SLC39A8 (solute carrier family 39 member 8)
- SEH1L (SEH1 like nucleoporin)
- TXN (thioredoxin)
- SELENBP1 (selenium binding protein 1)
- PTGIS (prostaglandin I2 synthase)
- RGS4 (regulator of G protein signaling 4)
- IGFBP3 (insulin like growth factor binding protein 3)
- TNS1 (tensin 1)
- CEACAM6 (CEA cell adhesion molecule 6)
- TKT (transketolase)
- AMIGO2 (adhesion molecule with Ig like domain 2)
- LDOC1 (LDOC1 regulator of NFKB signaling)
- B3GNT1
- ST6GAL1 (ST6 beta-galactoside alpha-2,6-sialyltransferase 1)
- CD44 (CD44 molecule (IN blood group))
- CRIM1 (cysteine rich transmembrane BMP regulator 1)
- SDC1 (syndecan 1)
- GABRP (gamma-aminobutyric acid type A receptor subunit pi)
- IDO1 (indoleamine 2,3-dioxygenase 1)
- C4BPA (complement component 4 binding protein alpha)
- DKK1 (dickkopf Wnt signaling pathway inhibitor 1)
- PGK1 (phosphoglycerate kinase 1)
- ITGA4 (integrin subunit alpha 4)
- SULF1 (sulfatase 1)
- NME4 (NME/NM23 nucleoside diphosphate kinase 4)
- RPS6KA2 (ribosomal protein S6 kinase A2)
- PIR (pirin)
- CEACAM5 (CEA cell adhesion molecule 5)
- MET (MET proto-oncogene, receptor tyrosine kinase)
- TUSC3 (tumor suppressor candidate 3)
- GNG11 (G protein subunit gamma 11)
- IMPA2 (inositol monophosphatase 2)
- PSPH (phosphoserine phosphatase)
- CFI (complement factor I)
- TOMM20 (translocase of outer mitochondrial membrane 20)
- GALNT12 (polypeptide N-acetylgalactosaminyltransferase 12)
- FXYD5 (FXYD domain containing ion transport regulator 5)
- SLPI (secretory leukocyte peptidase inhibitor)
- LRP8 (LDL receptor related protein 8)
- ARL4C (ARF like GTPase 4C)
- PYCR1 (pyrroline-5-carboxylate reductase 1)
- ACOX2 (acyl-CoA oxidase 2)
- LYPLA1 (lysophospholipase 1)
- MGP (matrix Gla protein)
- LOXL2 (lysyl oxidase like 2)
- NQO1 (NAD(P)H quinone dehydrogenase 1)
- HEY1 (hes related family bHLH transcription factor with YRPW motif 1)
- GNPTAB (N-acetylglucosamine-1-phosphate transferase subunits alpha and beta)
- PODXL (podocalyxin like)
- S100A9 (S100 calcium binding protein A9)
- SRGN (serglycin)
- PLOD2 (procollagen-lysine,2-oxoglutarate 5-dioxygenase 2)
- ATP6V1D (ATPase H+ transporting V1 subunit D)
- NTS (neurotensin)
- LBH (LBH regulator of Wnt signaling pathway)
- DPYSL2 (dihydropyrimidinase like 2)
- LTA4H (leukotriene A4 hydrolase)
- PLOD1 (procollagen-lysine,2-oxoglutarate 5-dioxygenase 1)
- WNT5A (Wnt family member 5A)
- SLC6A14 (solute carrier family 6 member 14)
- CD38 (CD38 molecule)
- MALL (mal, T cell differentiation protein like)
- MDFIC (MyoD family inhibitor domain containing)
- STEAP3 (STEAP3 metalloreductase)
- CA12 (carbonic anhydrase 12)
- TM4SF1 (transmembrane 4 L six family member 1)
- ALCAM (activated leukocyte cell adhesion molecule)
- HBB (hemoglobin subunit beta)
- PTP4A2 (protein tyrosine phosphatase 4A2)
- MMP12 (matrix metallopeptidase 12)
- CXCL5 (C-X-C motif chemokine ligand 5)
- AKR1C3 (aldo-keto reductase family 1 member C3)
- REEP5 (receptor accessory protein 5)
- S100A12 (S100 calcium binding protein A12)
- EPRS1 (glutamyl-prolyl-tRNA synthetase 1)
- ANXA1 (annexin A1)
- CHI3L1 (chitinase 3 like 1)
- IDH1 (isocitrate dehydrogenase (NADP(+)) 1)
- LTBP2 (latent transforming growth factor beta binding protein 2)
- SEZ6L2 (seizure related 6 homolog like 2)
- GSTO1 (glutathione S-transferase omega 1)
- HAPLN1 (hyaluronan and proteoglycan link protein 1)
- DBI (diazepam binding inhibitor, acyl-CoA binding protein)
- SFN (stratifin)
- SCD (stearoyl-CoA desaturase)
- IGFBP5 (insulin like growth factor binding protein 5)
- HSPA8 (heat shock protein family A (Hsp70) member 8)
- S100A8 (S100 calcium binding protein A8)
- PXDN (peroxidasin)

Set: LJP006 HCC515 24H-mitoxantrone-0.37
